AA-76-CL76_1uM
Homo sapiens, Harmonizome dataset NIBR DRUG-seq U2OS MoA Box Gene Expression Profiles

Dose=1uM, 2-(5-bromo-2-hydroxyphenyl)-6-methyl-4H-chromen-4-one targeting GABRA1, GABRA2, GABRA3, GABRA4, GABRA5, GABRA6 (Novartis, 1188139)

Link: https://pubchem.ncbi.nlm.nih.gov/compound/1188139
Set type: drug perturbation
Association: gene-drug perturbation associations by differential expression of gene following drug perturbation
Measurement: gene expression by RNA-seq

Increased expression (4):
MT1E, C11orf24, NNMT, NDUFA9
